Gene set: BRD-A16820783_-666_PC3_24.0_h_10.0_um
Species: Homo sapiens
Database: Harmonizome dataset LINCS L1000 CMAP Signatures of Differentially Expressed Genes for Small Molecules
Set type: small molecule perturbation
Association: gene-small molecule associations by differential expression of gene following small molecule perturbation
Measurement: gene expression by L1000 assay

Increased expression (36):
- CAV1 (caveolin 1)
- TPM4 (tropomyosin 4)
- CXCL2 (C-X-C motif chemokine ligand 2)
- KPNA2 (karyopherin subunit alpha 2)
- DDIT4 (DNA damage inducible transcript 4)
- ABCG1 (ATP binding cassette subfamily G member 1)
- CXCL1 (C-X-C motif chemokine ligand 1)
- LIMS1 (LIM zinc finger domain containing 1)
- DNAJC6 (DnaJ heat shock protein family (Hsp40) member C6)
- TIMP3 (TIMP metallopeptidase inhibitor 3)
- PLA2G2A (phospholipase A2 group IIA)
- SLC39A8 (solute carrier family 39 member 8)
- MFAP5 (microfibril associated protein 5)
- RHOB (ras homolog family member B)
- RPS6KA2 (ribosomal protein S6 kinase A2)
- RGS1 (regulator of G protein signaling 1)
- SIK1 (salt inducible kinase 1)
- MYC (MYC proto-oncogene, bHLH transcription factor)
- NNMT (nicotinamide N-methyltransferase)
- AREG (amphiregulin)
- GAL (galanin and GMAP prepropeptide)
- SEPTIN6 (septin 6)
- TSPAN13 (tetraspanin 13)
- CXCL8 (C-X-C motif chemokine ligand 8)
- ST3GAL5 (ST3 beta-galactoside alpha-2,3-sialyltransferase 5)
- CXCL3 (C-X-C motif chemokine ligand 3)
- CD55 (CD55 molecule (Cromer blood group))
- DLC1 (DLC1 Rho GTPase activating protein)
- C5AR1 (complement C5a receptor 1)
- SERINC5 (serine incorporator 5)
- JMJD6 (jumonji domain containing 6, arginine demethylase and lysine hydroxylase)
- 1060P11.3
- CPB1 (carboxypeptidase B1)
- CSNK1E (casein kinase 1 epsilon)
- SEC61B (SEC61 translocon subunit beta)
- PODXL (podocalyxin like)

Decreased expression (26):
AKR7A2 ANK3 BANF1 CDK1 CLU ETV1 FIS1 GNPDA1 GSTM3 HMGA2 HOXA10 LIPA MBP MCM2 MDK NQO1 NREP PCNA PLAAT4 PRNP TOMM70 TOP2A TYMS UBE2C ZFPM2
ZWINT
